# Lead(IV) Acetate-200 mg/kg in Saline-Rat-Liver-5d

Organism: Rattus norvegicus
Source: Enrichr library DrugMatrix
Set type: genes differentially expressed in rat or human cells and tissues after a compound
Resource: https://ntp.niehs.nih.gov/drugmatrix/

Up-regulated or higher (324):
Abcb11, Acaa2, Acox2, Acsm2, Adh1c, Adi1, Adora3, Adss2, Auh, Ahcy, Ak3, Akap4, Akr1c14, Akr1d1, Alad, Alcam, Anapc11, Aox1, Ap1g1, Ap2m1, Apcs, Apoa2, Apoc1, Araf, Arf4,
Arl8b, Asgr1, Asgr2, Atp5pb, Atp6ap2, Atp6v1f, Banf1, Bri3, Bsg, C1qa, C1qb, C1qbp, C1qc, C4bpa, C4bpb, C5h1orf210, C9, Ca3, Ca5a, Calm2, Ccl6, Cd14, Cd1d1, Cd63, Cd74,
Cdc42, Cdo1, Cela1, Cenatac, Cept1, Ces1c, Cfi, Chmp5, Churc1, Cib1, Cldn3, Clec4f, Cmpk1, Cnn3, Cnppd1, Cops4, Cp, Cpb2, Cpq, Cpt1a, Creg1, Crot, Csad, Csnk1d, Cstb,
Ctla2a, Ctsl, Ctss, Cxcl1, Cxcl9, Cxxc5, Cyb5a, Cyp1a2, Cyp2c22, Cyp2c6, Cyp2e1, Cyp3a18, Cyp3a23-3a1, Cyp51, Cyp7a1, Ddx27, Decr1, Dhtkd1, Dio1, Dmac1, Dnaja2, Dnajc3, Dpyd, Dram2, Dsp,
Dusp11, Dynlt3, Ebp, Eif2s1, Eif5, Emc3, Enpp2, Ephx2, Erlin1, Fabp7, Fads1, Farsb, Fcna, Fech, Fkbp1a, Fmo1, Fmo5, G3bp2, Gchfr, Gdi2, Gemin6, Ghdc, Gjb1, Glod5, Glul,
Glyatl2, Gnmt, Gnpnat1, Grhpr, Grpel1, Gsta2, Gsta3, Gstp1, Gstt3, Hacd2, Hacl1, Hadh, Havcr1, Herpud1, Hoga1, Hp, Hprt1, Hrk, Hsd17b2, Hsd17b6, Icam1, Id3, Idi1, Il6st, Inmt,
Isca2, Itih3, Itih4, Itm2c, Ivns1abp, Jade1, Jkamp, Jtb, Pnp, Klkb1, Kmt2b, Kynu, Lamtor2, LOC679725, Lrp11, Lyplal1, Macroh2a1, Maob, Map2k5, Marchf6, Mat1a, Mat2b, Mgst1, Micu2, Mmp2,
Mpc1, Mrpl17, Mrpl43, Mrps33, Mrps5, Mtarc1, Mtarc2, Mtch2, Mtpn, Mtss1, Myo1b, Nae1, Ndufb11, Nedd4l, Nedd8, Nipsnap1, Nipsnap3a, Nlrp6, Npc2, Npm1, Nr0b2, Nsdhl, Nupr1, Ola1, Orm1,
Osbpl9, Ostf1, Pabir1, Pbld1, Pccb, Pdcd6ip, Pdlim1, Pemt, Pgam1, Pigr, Pigu, Pitpnb, Plpbp, Plpp3, Pnpla2, Pold4, Polg2, Polr2g, Popdc2, Ppm1b, Ppp1cb, Ppp1cc, Ppp2r5e, Ppp3r1, Prdx4,
Proc, Psma1, Psma6, Psmb10, Psmb7, Psmc5, Psme1, Rab11a, Rab29, Rack1, Rbp1, Retreg1, RGD1309362, RGD1564906, Rheb, Rmnd1, Rnd2, Rnf128, Rnf5, Rpl10, Rpl39, Rps10, Rps15, Rps17, Rps20,
Rps3a, Rps8, Rpsa, RT1-Da, Sar1b, Sc5d, Scn4a, Scp2, Sdcbp, Sdhd, Sec11a, Selenof, Selenow, Serpina10, Serpina3n, Skap2, Slc10a1, Slc19a2, Slc22a1, Slc25a33, Slc2a2, Slc31a2, Slc37a4, Slc40a1, Slc6a13,
Slpi, Snrnp25, Snrpel1, Snx5, Sod1, Spp2, Srd5a1, Srd5a2, Stat3, Stradb, Sub1, SULT1C1, Sult1e1, Sult2a1, Tarbp2, Tceal9, Tgoln2, Timm23, Timm8a1, Tm4sf4, Tmed10, Tmed2, Tmem14c, Tmem256, Tmem50a,
Tmt1a, Tnf, Tns1, Tor1aip1, Tpt1, Trappc6a, Trir, Tspan12, Ttc1, Txnip, Tyrobp, Ube2b, Ube2v2, Ubl3, Ugdh, Upb1, Use1, Vdac3, Vps25, Vps29, Wdr12, Wfdc2, Ywhah, Zfand6

Down-regulated or lower (276):
Tst Phb2 Rnf10 Wbp2 Pxmp2 Snrnp27 Tsc22d1 UGT1A6 Nomo1 Tcea3 Rnls Serpina3c Mocs1 Gckr Napa Adtrp Tspan31 Cideb Sparc Sert1 Tmem150a Prelid1 HSD3B G6pc1 Hspe1
Zfp36 Fasn Mpnd Apoa5 Dcaf4 Nr1h3 Tacr1 Gspt1 Bkgd Gclc Son Rbm8a Pck1 Fam120a Pts Slc25a10 Ndufaf8 Serpina3m Stmn1 Stac3 Acp2 Nfib G0s2 Dhx38 Cth
Copz1 Cyp2f4 Nrep Sumo3 Acss2 Fetub Ndufs7 Rida Tmem205 Rpl32 Gldc Cbs Akr7a3 Atp5f1a Manf Myh9 Swi5 Pttg1ip Stard10 Mpp1 Ip6k1 Cavin3 Mrps35 Samm50 Psmb3
Tm9sf2 Acsl4 Ccz1 Pgap6 Btg2 Acat1 Csrp1 Atp5f1c Slc22a18 Ppp1r3c Eci3 Rarres2 Amfr Cdip1 Atp5mc1 Oaf Aif1 LOC100125365 Chka Abcc6 Nme3 Uso1 Gabarap Prodh1 Inhbe
Rab38 Dnpep Rpl29 Acta2 Pdia3 Hspa5 Slc38a2 RGD1565157 Uqcrh Eef2 Ltap1 Cisd1 Cd302 Pon1 Fbxw5 Khk Cmbl Emc2 Papss2 Cdh17 Alb Adhfe1 Psma5 Hsd17b10 Tollip
Vkorc1 Tubb4b Adamts1 Gc Clpx Fabp1 Sephs2 Selenop Pah Tmed7 Rhot1 Ethe1 Apoe Hrg Coa5 Fads2 Shmt2 Serping1 Septin9 Ppdpf Slco2b1 Aldh6a1 Jagn1 Cops9 Asic3
R3hdm2 Comt Vtn LOC302085 LOC120101643 Hal Cyp2a2 Esd Etfb Tcp1 Cebpa Cox18 Pgrmc1 Cyp4f6 Lipc Insig2 Azgp1 Elp2 Ndufb8 Gbe1 Eef1b2 Rpl6 Trap1 Mif Pnrc1
Mrpl11 Slc25a25 Taldo1 Dhrs3 Arhgef19 Znrf1 Dusp3 Cmtr1 Hao2 Kdelr1 Atp5mc3 Cyp2c11 Tsku Tmed9 Cuta Txn1 Nr1h4 Fth1 RGD1565889 Nme6 Ndufb10 Tat Ldha Bach1 Lrp1
Rab5if Id2 Nfe2l2 Osgin1 Gck Sult1a1 Hsd3b7 Zfp36l1 Psmc2 Jun Notch2 Ldhal1 Acly Rad23b Cox7b Ugp2 Imp3 Gtf2b Srrm2 Rcl1 Rnase4 Kctd6 Aadat Pmvk Helz2
Ibsp Ctdsp1 Anapc5 Aldh3a2 Ier2 Acads Urah Ei24 Unc50 Gamt Scarb1 Fbp1 Enpp3 Hnrnpm Ifrd1 Dgat2 Acaa1b C3 Rcbtb2 Acsl1 Snw1 Baat Cd99l2 Acy1 Phlda3
Ndufb7 Apoa1 Ubqln1 Cox14 Akr1a1 Prodh2 Pklr Psmg1 Cul3 Gclm Sdc2 Tmbim6 Trpc4ap Prph Hspa8 Ppp2cb Pgk1 Acadl Rnf8 Nit1 Col18a1 Psme4 Ppp4r2 Ndufa3 Rps19
Furin
